Organism: Homo sapiens
Source: Harmonizome dataset LINCS L1000 CMAP Signatures of Differentially Expressed Genes for Small Molecules
Set type: small molecule perturbation
Association: gene-small molecule associations by differential expression of gene following small molecule perturbation
Measurement: gene expression by L1000 assay

Increased expression (92):
- 1060P11.3
- A2M (alpha-2-macroglobulin)
- ADIRF (adipogenesis regulatory factor)
- ANXA3 (annexin A3)
- ARHGDIB (Rho GDP dissociation inhibitor beta)
- ATF3 (activating transcription factor 3)
- ATP11B (ATPase phospholipid transporting 11B (putative))
- BACE2 (beta-secretase 2)
- BEX4 (brain expressed X-linked 4)
- BID (BH3 interacting domain death agonist)
- BTG2 (BTG anti-proliferation factor 2)
- C3 (complement C3)
- CASP1 (caspase 1)
- CCN1 (cellular communication network factor 1)
- CCNA1 (cyclin A1)
- CD24 (CD24 molecule)
- CD74 (CD74 molecule)
- CLEC2B (C-type lectin domain family 2 member B)
- CNN3 (calponin 3)
- COL11A1 (collagen type XI alpha 1 chain)
- COL15A1 (collagen type XV alpha 1 chain)
- COL1A2 (collagen type I alpha 2 chain)
- CPA3 (carboxypeptidase A3)
- CTSZ (cathepsin Z)
- CXCL8 (C-X-C motif chemokine ligand 8)
- DDIT3 (DNA damage inducible transcript 3)
- DDIT4 (DNA damage inducible transcript 4)
- DENND1B (DENN domain containing 1B)
- DEPP1 (DEPP autophagy regulator 1)
- DIPK1A (divergent protein kinase domain 1A)
- DNAJB1 (DnaJ heat shock protein family (Hsp40) member B1)
- DPYSL3 (dihydropyrimidinase like 3)
- DUSP1 (dual specificity phosphatase 1)
- EGR1 (early growth response 1)
- ELF3 (E74 like ETS transcription factor 3)
- ESRP1 (epithelial splicing regulatory protein 1)
- FILIP1L (filamin A interacting protein 1 like)
- FOS (Fos proto-oncogene, AP-1 transcription factor subunit)
- FOSB (FosB proto-oncogene, AP-1 transcription factor subunit)
- GADD45B (growth arrest and DNA damage inducible beta)
- GBP1 (guanylate binding protein 1)
- GLUL (glutamate-ammonia ligase)
- GPM6B (glycoprotein M6B)
- GPNMB (glycoprotein nmb)
- GPX2 (glutathione peroxidase 2)
- H1-0 (H1.0 linker histone)
- HES1 (hes family bHLH transcription factor 1)
- HMGCS1 (3-hydroxy-3-methylglutaryl-CoA synthase 1)
- HSPA1A (heat shock protein family A (Hsp70) member 1A)
- IER2 (immediate early response 2)
- IER5 (immediate early response 5)
- IFITM1 (interferon induced transmembrane protein 1)
- IGFBP7 (insulin like growth factor binding protein 7)
- IGL (immunoglobulin lambda locus)
- INSIG1 (insulin induced gene 1)
- JUN (Jun proto-oncogene, AP-1 transcription factor subunit)
- JUNB (JunB proto-oncogene, AP-1 transcription factor subunit)
- KLK10 (kallikrein related peptidase 10)
- LDLR (low density lipoprotein receptor)
- LUM (lumican)
- LYZ (lysozyme)
- MT1F (metallothionein 1F)
- MXRA5 (matrix remodeling associated 5)
- NAMPT (nicotinamide phosphoribosyltransferase)
- NEAT1 (nuclear paraspeckle assembly transcript 1)
- NFATC4 (nuclear factor of activated T cells 4)
- NR4A1 (nuclear receptor subfamily 4 group A member 1)
- NRIP1 (nuclear receptor interacting protein 1)
- PCP4 (Purkinje cell protein 4)
- PLVAP (plasmalemma vesicle associated protein)
- PTPRK (protein tyrosine phosphatase receptor type K)
- RCAN2 (regulator of calcineurin 2)
- RFNG (RFNG O-fucosylpeptide 3-beta-N-acetylglucosaminyltransferase)
- RGS1 (regulator of G protein signaling 1)
- RNF115 (ring finger protein 115)
- S100A8 (S100 calcium binding protein A8)
- S100A9 (S100 calcium binding protein A9)
- SCD (stearoyl-CoA desaturase)
- SERPINF1 (serpin family F member 1)
- SH3BGRL (SH3 domain binding glutamate rich protein like)
- SPARC (secreted protein acidic and cysteine rich)
- SPARCL1 (SPARC like 1)
- SUPV3L1 (Suv3 like RNA helicase)
- TF (transferrin)
- THBS2 (thrombospondin 2)
- TIMP3 (TIMP metallopeptidase inhibitor 3)
- TRIB1 (tribbles pseudokinase 1)
- TRIM2 (tripartite motif containing 2)
- VTCN1 (V-set domain containing T cell activation inhibitor 1)
- ZFP36 (ZFP36 zinc finger CCCH-type)
- ZFP36L1 (ZFP36 like 1 zinc finger CCCH-type)
- ZIC1 (Zic family zinc finger 1)

Decreased expression (33):
APLP2, AQP3, ASXL2, BTBD3, CKAP4, CYP1B1, DKK1, EFHD2, EIF1AY, EIF4B, EPN2, FAM30A, GALNT11, GATA3, HOXC6, KANK2, KDM5D, NPY, PDZK1, PRSS3, RCN1, RGS4, RNF167, RPL27A, RPS11,
RXRA, SACS, SEMA4D, SLC22A5, SLC35F2, STX1A, TBL1X, VPS28

Gene set: BRD-K43620258_3,5-dichloro-2-hydroxy-N-(2-methoxy-5-phenylphenyl)benzenesulfonamide_SW480_6.0_h_80.0_um
